Organism: Homo sapiens
Source: Enrichr library LINCS L1000 Chem Pert
Set type: genes differentially expressed after treatment with a drug or compound
Resource: https://clue.io/

Up-regulated or higher (58):
ACAA2, ACTA1, ACTC1, ACTG2, APOD, ASNS, ATP6V1D, BAMBI, CALB1, CCL2, CD24, CELF2, CFLAR, COL5A2, CRYAB, CSRP1, DACT1, DEPTOR, DLK1, EDN1, EGF, FHL1, FILIP1L, GATM, H1-2,
HSPB7, ICAM1, KLF6, LCN2, LITAF, NID2, OLFM4, OLR1, PALLD, PIM1, PLA2G2A, PSAT1, PTGIS, RAB31, RARRES1, RCAN1, RHOQ, RPS6KA2, S100A12, S100A8, S100A9, SLC1A4, SORBS1, STT3A, SUSD6,
TACSTD2, TCIM, TFF1, TFF3, TNFAIP2, TNFAIP3, TNNT1, VDAC1

Down-regulated or lower (27):
ABCC5, ANXA10, BCHE, CCDC86, CCND1, CERS6, CNN3, CXCL14, DDX21, DNAJA3, DUSP6, EGR1, ETV5, GEM, GLRX, HES1, ID1, IGFBP1, IL13RA2, LYPLA1, NELL2, NRGN, RGS1, SH2B3, SPRED2,
THBD, TIMP1

Gene list: LJP005 HA1E 24H-PD-0325901-0.37
